# Naproxen-10 mg/kg in Corn Oil-Rat-Liver-0.25d

Organism: Rattus norvegicus
Source: Enrichr library DrugMatrix
Set type: genes differentially expressed in rat or human cells and tissues after a compound
Resource: https://ntp.niehs.nih.gov/drugmatrix/

Up-regulated or higher (318):
A2m, Aadac, Aadat, Abcb11, Acaa2, Acadm, Acads, Acadvl, Acsl3, Agt, Ahcy, Akr1a1, Akr7a3, Anxa1, Apoa5, Apoe, Arf4, Arl6ip5, Arl8b, Arrdc2, As3mt, Aspa, Aspg, Atad3a, Tat,
Atp1b1, Atp5f1d, Atp5mc3, Atp5pb, Atp6v0b, Avpr1a, B3galnt1, Babam2, Bola3, Bpnt1, Btf3, C18h18orf32, C1h11orf58, C1qbp, Ca3, Cbs, Ccdc126, Ccdc47, Cd302, Cdc50a, Cdh1, Cdh17, Cdkn1a, Cdo1, Cfap20,
Churc1, Cib1, Cisd1, Clic2, Cmbl, Cops9, Cox5a, Csrp1, Cth, Cyb5a, Cycs, Cyp1a2, Cyp2c22, Cyp2f4, Dcxr, Ddc, Ddx1, Degs1, Dhdds, Dnaja2, Dnajc15, Uox, Dstn, Dus1l, Dync1i2,
Ece1, Eef1b2, Eif2s1, Eif2s2, Eif4a1, Eif4e, Ephx1, Esd, Ethe1, Exosc5, Farsb, Fkbp11, Fmo3, Ftcd, Fth1, G0s2, G3bp2, Gabarap, Gadd45gip1, Gc, Gjb1, Glod5, Gnb1, Gnmt, Gnpat,
Gnpnat1, Golga7, Gpat4, Grpel1, Gspt1, Gsr, Gsta2, Gstt3, Guk1, Hacl1, Hadh, Hao2, Havcr1, Hp, Hprt1, Hsd17b6, HSD3B, Hspa13, Hspa5, Hspa8, Hspe1, Htra1, Icam1, Immt, Ipo7,
Isca2, Itih3, Itih4, Itpa, Ivd, Ivns1abp, Jagn1, Kdelr2, Kgd4, Klc4, Lamtor2, Lamtor4, Ldhal1, LOC120101643, LOC679725, Ltap1, Lyve1, Manf, Map2k5, Mat1a, Mcee, Mdh1, Mgst1, Micos10, Mpnd,
Mrfap1, Mrnip, Mrpl11, Mrpl15, Mrpl18, Mrpl41, Mrpl53, Mrps23, Mrps33, Mrps35, Mrps7, Msrb1, Mtch2, Ncln, Ndufa10l1, Ndufa5, Ndufb5, Ndufs7, Nedd8, Nek7, Nherf1, Nipsnap1, Nme2, Nomo1, Nr0b2,
Nr1i2, Nubp1, Nudt21, Nudt4, Nus1, Ola1, Orm1, Osbpl9, P4hb, Pacc1, Pah, Park7, Pcbp1, Pdcd2, Pdlim1, Pemt, Pfdn1, Pfdn5, Pfkfb1, Pgam1, Pgk1, Pigu, Pitpnb, Pkdcc, Plpbp,
Pmpca, Pmvk, Pnpla2, Polg2, Pon1, Pop5, Ppa1, Ppcs, Ppif, Ppp1r3c, Ppp2ca, Prdx4, Prkar2a, Psma2, Psma5, Psma6, Psmb10, Psmb7, Psmc2, Psmd4, Psmd9, Ptcd3, Pttg1ip, Pum3, Pxmp4,
Rab11a, Rab5if, Rack1, Ran, Rbis, Rbp1, Rcl1, Reep6, Retreg1, RGD1309362, RGD1563521, Rida, Rnasek, Rps15, Rps17, Rps20, Rps3a, Rps6, Rps8, Rpsa, Sar1b, Sdf2l1, Sdhb, Sdhd, Sds,
Sec11a, Sec11c, Sec23b, Selenof, Selenop, Serp1, Serpina3c, Serpina3n, Serpind1, Serping1, Skic8, Slc40a1, Slc6a13, Smim14, Snw1, Snx3, Spcs3, Sqor, Srm, Srsf11, Ssna1, Ssr2, Stat3, Stx18, Sub1,
Sult1a1, Sult1e1, Tbca, Tcp1, Tgoln2, Timm10, Timm17a, Timm23, Timm8a1, Tm4sf4, Tmed2, Tmed7, Tmem147, Tmem14c, Tmem256, Tnfrsf9, Tp53i13, Tprg1l, Tram1, Trir, Tsku, Ttc1, Ttc13, Tubb4b, Txndc12,
Txndc15, Uba2, Ube2b, Ube2g2, Ube2v2, Ubl3, Ubxn6, Upb1, Use1, Uso1, Vdac2, Vdac3, Vmp1, Vps25, Wdr12, Ybx3, Zfand6, Zfp189

Down-regulated or lower (282):
Abcc6, Acaa1b, Acly, Acox1, Acox2, Acsl1, Acsm2, Adh1c, Adh4, Adipor2, Adora3, Adra2b, Adtrp, Aif1, Aifm1, Akr1c14, Akr1d1, Alad, Alb, Aldh3a2, Aldh6a1, Amacr, Amfr, Anapc11, Anapc2,
Ang, Ankrd46, Anp32a, Aox1, Apcs, Apoa1, Apoa2, Apoc1, Arhgef19, Asic3, Atp5f1a, Atp5mc2, Atp5mf, Atp6v1c1, Baat, Bach1, Banf1, Bckdhb, Bkgd, Bri3, Bsg, C13h1orf115, C1qb, C1s, C3,
C4bpa, C4bpb, C9, Ca5a, Ccl6, Ccs, Cd63, Cd74, Cebpa, Ces1c, Cfi, Chst10, Cib2, Cldn3, Cnn3, Comt, Coq10a, Cp, Cpb2, Cpn1, Cpt1a, Creg1, Ctsc, Cxcl12, Cyp2a2,
Cyp2c11, Cyp2c6, Cyp2e1, Cyp3a18, Cyp3a23-3a1, Cyp51, Cyp7a1, Cyp8b1, Ddx6, Decr1, Depp1, Desi2, Dgat2, Dhrs3, Dlc1, Dnajc3, Dusp2, Eci3, Ehhadh, Eif5, Emc3, Enpp3, Etf1, Etfb, Fabp1,
Fabp7, Fads1, Fahd1, Fahd2a, Fasn, Fbp1, Fbxo9, Fbxw5, Fetub, Fgb, Fh, Fmo1, Fzd5, G6pc1, Gadd45a, Gamt, Gars1, Gbe1, Gclm, Gda, Gdf15, Ghdc, Gk, Glul, Grhpr,
Gstm1, Gucy1b2, H2az2, Haao, Hadhb, Herpud1, Hibadh, Hmga2, Hmgcs1, Hpn, Hrg, Hsd17b2, Hsd3b7, Hspb3, Ibsp, Id3, Idi1, Inhbe, Inmt, Insig2, Isg20l1, Itm2c, Katnbl1, Kcna2, Khk,
Klf9, Klkb1, Kmt2b, Lamp2, Ldha, Lhfpl3, Lrp1, Med11, Mgat3, Mgat4b, Mrps5, Msmo1, Mtarc1, Mtarc2, Mvd, Mxd4, Ndel1, Ndufb8, Nedd4, Nme3, Nptxr, Nr1h3, Nr1h4, Nsdhl, Nupr1,
Oaf, Osgin1, Otc, Pabir1, Pbld1, Pccb, Pck1, Perp, Pgap6, Pgrmc1, Pigr, Pklr, Plau, Plg, Plpp3, Polr2i, Pon2, Popdc2, Ppm1f, Prdx1, Prdx2, Prkd3, Prodh2, Prph, Psmd2,
Psme1, Pth2r, Pts, Pxmp2, Rai14, Rarres2, Retsat, RGD1565157, RGD1565889, Rnaset2, Rnls, Rpl10, Rpl18, Rpl23, Rpl32, Rpl39, Rps11, Rrp7a, RT1-Da, S100b, Sars1, Sc5d, Sdc2, Septin9, Serpina10,
Serpina3m, Serpini2, Sert1, Sigmar1, Slc10a1, Slc19a2, Slc22a18, Slc22a7, Slc25a10, Slc25a25, Slc25a30, Slc26a8, Slc27a2, Slc2a2, Slc37a4, Slc38a2, Slc7a9, Slpi, Smad5, Smpd1, Smpdl3a, Snrnp25, Sod1, Sparc, Spon2,
Srd5a1, Srsf5, Stbd1, Stradb, SULT1C1, Sult2a1, Tacr1, Tln2, Tmbim6, Tmem150a, Tmem176a, Tmem205, Tnfsf12, Tob2, Tollip, Tpsb2, Tpt1, Trap1, Trnt1, Tst, Txn1, Txnip, Ugdh, Ugp2, UGT1A6,
Ugt2b15, Uqcrh, Vps51, Vtn, Wsb2, Xylb, Zfp36l1
